Gene list: Immunosurveillance Atypical Pkcs Serrated GSE109288 1
Species: Mus musculus
Database: Enrichr library RNAseq Automatic GEO Signatures Mouse
Study: GSE109288
Set type: genes differentially expressed between conditions of a GEO RNA-seq study

Up-regulated or higher (250):
Tnni2 Anxa3 Atxn10 Il1rl1 Aacs Mdfi Macc1 Col18a1 Col4a2 Lama5 Fut2 Cd9 Fdft1 Adamts1 Smoc1 Inf2 Gsta4 Sparc Pacsin3 Ltbp2 Procr Mfsd2a Dusp4 Fam13a Ifitm1
Tgfbr2 Pparg Col1a1 Sfrp2 Pls3 Cyp51 Syt8 Gusb Gch1 Capn5 Igf1 Lrrk1 Scd2 Mecom Ighv2-9 Elk3 Eln Fabp5 Eomes Nqo1 Hmgcs1 Lama1 Atg9b Hmox1 Serpine2
Unc13d Mmp10 Hgf Ano1 Ptk7 Vsig1 Capn2 Hoxa7 Bicc1 Mid1ip1 Far1 Tnip3 Ighv5-17 Lamc2 F3 Pmepa1 Hba-a1 Tnfrsf9 Thbs1 Slc45a3 Mmp28 Krt7 Galnt3 Hlcs Ajuba
Inhbb Mmp8 Gml2 Ighg2c Plaur Serpinb5 Iffo2 Rasal1 Parm1 Epn3 Sfrp4 R3hdm4 Loxl2 Inhba S100a8 Endod1 Mlkl Pla1a Bdkrb1 Acat2 Apln Stard5 Sqle S100a9 Lgmn
Ighv13-2 Als2cl Tnmd Aim2 Arhgap40 A330044P14RIK Ighv3-3 Mboat1 Adam8 Nr4a1 Avpi1 Cdr2l Gml Mvd Chst4 Lss Nsdhl Mpzl3 Trim6 Lpcat4 Mboat2 Fer1l4 Krt18 Apod Idi1 Ighg2b
Tnfrsf12a Nkain1 Hk1 Rtn4 Igfbp5 Anxa1 Btbd19 Myl7 Cyp2d34 Niban2 Plat Scmh1 Prex1 Dio2 Krt23 Nap1l1 Kcnk1 Mup-ps23 Sdc1 Sprr2a3 Fam162a Znf41-ps Mcm3 Igkv6-20 Pear1
Ereg Dpysl3 Rbms1 Nipal2 Scgb2b20 Cd44 Ldlr Vill Tlr4 Nt5c2 Actn1 Ca9 Homer3 Btc Ppl Abcc1 Phlda3 Nt5c1a Pcsk6 Pmvk Bok Lpo Eml2 Prdx6 Ccdc122
Rflnb Acsl4 Tmem237 F2rl3 Igfbp4 S100a16 Anxa10 Fmnl2 Emp2 Sptssb Abcc3 S100a14 Mtap Col1a2 Etv4 Grhl3 Rdh10 Tnfrsf23 Tspan1 Fmnl3 Acsl3 Cd276 Col12a1 Chit1 Myof
Pir Igfbp7 Pfkl Fads3 Rrm2 Plk2 Rnf183 Tmem119 Mfge8 Gm28308 Mmp14 Fetub Pgap1 Phldb2 Tmem65 Lox Fgf10 Psd4 Col4a1 Tpm4 Plcd3 Myadm Tcf23 Il1rn Acod1
Fdps Gm12251 S100a11 Syt16 Paqr8 Ly6g6e Clu Akr1b8 Snai3 Anxa5 Cwh43 Ncmap Sh3kbp1 Sox21 Itgav Hsd17b7 Stk39 Cldn2 S100a6 Capg Vangl1 Hoxa3 Omp Il33

Down-regulated or lower (250):
2010106E10Rik Abat Abca1 Abcd1 Abcg5 Acsm5 Acy1 Adck5 Adgrd1 Adk Adtrp Agmo AI464131 Aldh9a1 Amn Ang4 Aoc1 Aplp1 Apol7a Apol9b Aqp1 As3mt Asah2 Aspa Atf3
Atp6v0e2 Atxn1 Atxn7l2 Atxn7l3b AY761184 Bend7 Bhlha15 Bst1 Btnl2 Btnl5-ps Btnl6 Btnl7-ps Calml4 Camta2 Capn13 Caskin2 Ccdc186 Ccl25 Ccl6 Cd82 Ceacam20 Ces2e CH25-588N10.2 Chchd7 Clca1
Cldn15 Clec2h Clic5 Cmpk2 Cndp1 Cnnm2 Cox7a1 Cpne2 Creb3l2 Scp2 Cxcl11 Cyp2c29 Cyp2u1 Cyp3a25 Cyp4f14 Cyp4v3 Defa-ps1 Defa-ps18 Defa17 Defa21 Defa22 Defa23 Defa24 Defa26 Defa28
Defa29 Defa3 Defa30 Defa31 Defa34 Defa36 Defa37 Defa38 Defa40 Defa43 Defa5 Dennd5b Dhrs11 Dhrs7b Dio1 Dnase1 Dpep1 Dpf3 Dpp4 Dpyd Eci1 Eepd1 Efr3b Ell2 Epb41l3
Erlin1 Esrrg Fam234b Fam78a Fbln1 Fgfr3 Fmn1 Fmo4 Fmo5 Foxo6 Gadd45a Galm Gas6 Gbp2b Gimd1 Gm14586 Gnpda1 Gpat3 Gphr Gramd1b Gramd1c Gsdmc Gsdmc4 H2-T11-ps H2-T25
H2-T27 H2-T5 H2-T7 H2bc4 Hadh Hexb Hsd17b6 Hycc2 Ido1 Il22ra2 Iqgap2 Isoc1 Itln1 Kcnj13 Lct Lipe Lnx1 Lrp12 Lyz1 Maf Malrd1 Maob Marchf6 Mavs Mccc1
Mep1a Mep1b Mgat3 Mlxipl Mptx2 Mro Nags Nat8f4 Nlrp9b Npl Nr1h3 Nts Nuak2 Oat Ocm Optn Osbpl6 Otc Pde9a Pdk2 Pdzk1 Pepd Pgm5 Pipox Plbd1
Plekha1 Plekhg6 Rbp7 Prkcz Ptk6 Rab11fip3 Rab17 Ralgps1 Rb1 Rdh16 Rdh7 Rdh9 Reg3a Rgs13 Rhbg Rigi Zfp36 Sec14l2 Sectm1b Selenop Sema6a Sesn1 Sgk3 Siae Slc10a5
Slc12a6 Slc14a1 Slc23a1 Slc28a1 Slc35a5 Slc36a1 Slc43a2 Slc4a10 Slc5a11 Slc5a9 Slc60a2-ps1 Slc60a2-ps2 Slc6a4 Slc7a15 Slc7a8 Slc7a9 Slc9a3 Snph Sox6 Sphkap Spink1 Stk10 Styk1 Sucnr1 Synpo
Sypl2 Tbx3 Tcn2 Tifa Tinag Tm6sf2 Tmed6 Tmem238l Tmem86a Tmem86b Tppp Tppp3 Trim38 Trim7 Tstd3 Ttll2 Tubal3 Ugt2b36 Unc93a Unc93a2 Wipf3 Xlr3a Xpnpep2 Zhx3 Zswim5
